Alterations Erythroid Progenitors Ageing GSE130717 1
Mus musculus, Enrichr library RNAseq Automatic GEO Signatures Mouse

Study: GSE130717
Set type: genes differentially expressed between conditions of a GEO RNA-seq study

Up-regulated or higher (250):
Pxmp4, Stx8, Arcn1, Lrrc8a, Exosc8, Slc40a1, Anapc11, Tsen15, Xbp1, Gm14418, Lbr, Siah1b, Sec22b, Atp8a1, Sub1, Gm15446, Skp1, Mrpl1, Pikfyve, Xlr4b, Zswim4, Pim1, mt-Atp6, Taf12, Rps4l,
Tfrc, Sarnp, Cops2, Parp2, Frg1, Evi5, Foxo3, Esyt2, Srsf2, Pcnp, Crls1, Cd44, Ugcg, Pan3, Psmf1, Slc16a1, Setd1b, Ndufaf1, Rhd, Usp22, Snupn, Casp6, Ethe1, Tex30, Cenpq,
Gm15542, Gpr146, Ube2n, GM10800, Dus2, Mrpl46, Pias1, Brix1, Nmt2, Sinhcaf, Bbip1, Notch2, Zfp729a, Atp7b, Mettl4, Cyb561d2, Matcap2, Rhno1, Pdcd4, Prepl, Dnaaf4, Twf1, Phactr2, 6330549D23Rik, Prss50,
Ammecr1, Mrpl35, Kmt2d, Mndal, Fstl3, Nfia, Mrfap1, Fbxo8, Nr2c1, Smg7, Apold1, Rrn3, Klf13, Exosc7, mt-Nd4, Smim1, Gtf2h3, Dpy19l1, Selenow, Zfp825, Calm2, Ddhd2, Psmc3ip, Nvl, mt-Cytb,
Med29, Smim13, Gm6741, Aga, Rdh13, Crebbp, Bub3, Mitd1, Slc22a4, Nxpe2, Mospd1, Bcap31, Alg3, Prpf39, Dcakd, Rpp38, Ufc1, Ssr1, Gm8355, Cetn3, Tapbp, Dnaja1, Gnat1, Exoc8, Gm45140,
Spc25, Hnrnpul1, Orc5, Map1lc3b, Yme1l1, Tjp1, Lratd2, Impact, Apip, Polr3k, Naa20, Sra1, Zbtb38, Dgkq, Vapa, 4930431P19Rik, Atp9a, Acbd7, Clybl, Poldip3, GM10722, Tmem33, Eif4a1, Tmem107, St13,
Golt1b, Rcor3, Fam120a, Per3, Vps29, Emc2, Chmp2a, Ciao2a, Myh9, Med1, Ccdc90b, Polr2g, Prelid2, Sdhb, Zc3hav1, GM21738, Adam10, GM10719, Tceanc2, Map3k1, Rmdn2, GM10801, Slc38a5, Gm6565, Septin2,
Crip2, Tifa, Awat2, Ptp4a1, mt-Nd6, Ifi35, Commd3, Noxred1, Yif1a, Thoc1, Ndufaf4, Gypa, Scai, Morf4l2, Manf, Ssr3, Itpripl1, Ube2n-ps1, Zfp696, Spcs2, GM10717, Smim10l1, Bex4, Ube2v2, Pde6d,
Isca2, Prr13, Hnrnpa0, Rad1, Taf9, Fth1, Csnk2a1-ps3, Atp6-ps, Dnase1, Nsmce2, Loxl2, Larp4, Lyrm4, Khsrp, Hmgb1, Trappc2b, Gsk3b, Eif2s2, mt-Atp8, C1qtnf12, Dctn4, Tspan8, Srsf10, Zfp317, Rbm15,
Uros, Ino80, N4bp2l1, Fancl, Atp6v1d, GM10721, GM10718, Mettl28, Iqcc, Smim33, Rhag, Tmem50b, Sh3bgrl, Rsl24d1, Rpf1, Timm17a, Arl16, Arglu1, Ptges3, Cfdp1, Prorsd1, Rida, Stk38l, U2af1l4, Vps72

Down-regulated or lower (250):
Nkg7, Osbpl9, Eif3c, Ppp1r26, Fermt3, Rab1b, Sox6, Dock10, Csnk1e, Arhgap25, H2-Ab1, Fam89b, Med12l, Vim, H1f4, Nfrkb, Mrps5, Selenoo, Cenpv, Flna, Glrx5, Golga1, Coro1a, Podxl, Fxyd5,
Rnf144a, Eps8, Mindy2, Cdcp1, Atxn2l, Zfp174, Gm14288, Slamf1, H3c13, Lmnb1, H4c4, Treml2, Itpr3, Cttn, Galk1, Csnk1d, Zfp141, Hipk2, Ica1, Med13l, Phgdh, Spen, Ikbip, Prpf6, Tuba4a,
Ubn2, Erc1, Snw1, Zmym4, Cdkn2d, Fhl1, Psen1, Ptprc, Gvin-ps6, Cbl, Tiparp, Hmgn2-ps, Poll, Laptm5, Frmd6, Tmprss3, Tor1aip1, Lcp1, Ca8, Tnfsf13, Lsp1, Samm50, Thnsl2, Eef2, Med24,
Rbck1, Patl1, Actg1, Scaf1, Akt3, Ybx1, Cbfb, Hsp90ab1, Lpar6, Akap13, Gm28043, Zbtb6, Tbcel, Cirbp, Adgrg1, Zfp106, Fam168a, Cmip, Crebrf, Pcnx3, Arpc1b, Tax1bp1, Trp53i13, Sgk1, Sec61a1,
Tgfbr2, Ifi203, H2-Q7, Nxn, Zfp260, Fcgr2b, Pear1, Mcts2, Drap1, Slc17a5, Tcof1, Clec2f, Rab38, Usp10, Cavin2, Wasf2, Cd63, Mms22l, Il1rl1, Gbp5, Ddx27, Gm20458, Nr1d1, B3gnt7, Scin,
F2r, Scaper, Nop58, Mid1ip1, Ahcy, Emilin2, Spry1, Ddx19b, Gosr2, Rab11fip3, Lig1, AC182748.3, Anp32a, Elf1, Wwox, Dcaf12l1, Ctdsp2, Mc5r, Ifitm1, Sqstm1, Ipp, Susd3, Plscr2, Arl2bp, Smad2,
Atic, Selp, Mkrn1, Parp3, Ube2z, Ubr4, Zcchc7, Ptpa, Pla2g15, Ppp1r8, Pkm, Nktr, Tent5a, Aph1a, Pnpla8, Dennd1c, Tln1, Rgs1, Osbpl1a, Tkt, Irf6, Nudt12, Rfxap, Aoc2, Casp1,
Gpr160, Tasp1, Gm6793, Pcdh7, Lat, Adss1, Rybp, Slc23a2, Rrp12, Dhx9, Rcc2, Rin3, Palb2, Mtrnr2l7, Slfn9, Nek2, Slc7a6, Pik3r4, Nuak2, Acbd6, Irag2, Cers5, Lysmd3, Zscan21, Dnase2a,
Sccpdh, Fhip1b, Sell, Ncf2, H3c15, Itgb7, Cyyr1, Ctsc, Ca9, Lat2, Cd163, H2ac8, Thrap3, Siglecf, Pkn1, Ltn1, Ptpn1, Wdr24, Pigh, Aldh1a1, Lars2, Plagl2, Apc, Rbbp6, Vcp,
Aspa, Icam1, Tspear, Dbr1, Kmt2e, Itgal, Amer1, Btbd19, Emb, Rps27a-ps3, Pik3cd, Diaph1, Psap, Spns2, Il16, Col1a2, Abhd17b, Prrc2b, Ipo11, Parp1, Exosc6, Prkacb, Vipr2, Cst7, Slc25a12
